# Valproic Acid-850 mg/kg in Water-Rat-Bone marrow-1d

Organism: Rattus norvegicus
Source: Enrichr library DrugMatrix
Set type: genes differentially expressed in rat or human cells and tissues after a compound
Resource: https://ntp.niehs.nih.gov/drugmatrix/

Up-regulated or higher (282):
Lyar Scn4a Hrk Tmem256 Tomm20 Tmem158 Tomm22 Pecr Rbbp7 Nlgn2 Grm7 Or1e35b Snrpb Ptcd3 Banf1 Mrps5 Lsm3 Ibsp Hmgb1 Ppp1ca Oas1k Blk Vamp2 Inhbe Alpk3
Deaf1 Mrps11 Iqgap3 Pts Sdhb Trappc8 Cxcl12 Ppp4r3a Vps51 Katnbl1 Sh3bgrl3 Ndufa5 Rpl13a Hspa8 Asxl1 Gtf2h5 Spcs3 Fcna Shmt2 Swi5 Atp5mc3 Hmga2 Cdv3l1 Irf9 Psme2
Atp5f1d Cycs Fam120a Papss1 LOC100910973 Msrb1 Pklr Ndufa3 Map4k3 Pcbp1 Laptm5 Farsb Acyp1 Atp1a3 Ybx3 Atraid Atp5mc1 Nap1l4 Tmem147 Adora3 Spon2 Faap24 Npm1 Rps11 Stmp1
Cops9 Chrna1 Eef1b2 Nme2 Cxxc5 Atp5f1a Stx1b Son Irf7 Cish Serpini2 Kcnt1 Tnf Akap4 Nkg7 Mrpl43 Kcna2 Mgat1 Serpina3m Slc6a8 Lrba Pglyrp1 Gatad2b Ccl6 Nop10
Tmem97 Pabir1 Rasgrp2 Fam111a Fcmr Hmbs Rpl32 Prpsap2 Tagln2 Jkamp Alox15 Gldc Gstt3 Ube2v2 Pianp Tardbp Cmss1 Atp5f1c Cmtm7 Dusp2 Vps72 Glod5 Pcmtd2 Tfg Pkd2
Rps10 Gpnmb Asic3 Psmb10 Hspa5 Abtb2 Vsir Cd320 Rps7-ps20 Med1 Bud23 Capn9 Trappc6a Rps8 Lcp1 Atp6v0b Nsun2 Larp4b Gsta2 Cd74 Sf3a3 Anapc11 Cnn2 Kmt2b Fbl
Mrps35 Rab5if Cks2 Prf1 Mcpt1 Padi3 Ldhal1 Slc6a18 Pgap6 Mmp2 Thpol1 C1qbp Glul Psmb4 Usp5 Bach1 Timcc Tsc22d4 Capn15 Snw1 Klhl24 Araf Rrp7a Dapk1 Uqcrh
Nptxr Rpl23 Slc7a7 Lamtor2 Rps5 Glrx3 Abhd8 Pld2 S100b Lage3 Apoa1 Ccng1 Sars1 Mrps14 Srsf5 Mgat3 Dohh Suox Mta2 C1qc Srrm2 Rps17 Sdf2l1 Rpl35a Fth1
Cib1 Trnt1 Akr1a1 Ran Cyp2c22 Uba2 Hnrnpu Nob1 Slco4a1 Baat Uqcc2 Cyp1b1 Clybl Otud3 Llph-ps1 Polr1h Chst10 Anxa2 Lsm5 Ptprn2 Ddx39a Btf3 Rps20 Pcsk7 Ndufs6
Mmgt2 Zfp638 Exoc3l4 Cfl1 Tacc3 Pth2r Rsad2 Ewsr1 Bpgm Acly Zranb3 Tnfsf12 Hmox1 Cd37 Nap1l1 Ncoa3 Rai14 Rbm3 Dpf1 Mag Ca3 Nudt3 Tmem41a Fmnl1 Ptpn18
Usp2 Hypk Or7a38e Mif Cdca4 Slk Ptpn7 Lamtor4 Tacr1 Syvn1 Smco4 Ppm1f Cyp1a1 RGD1563521 Neu2 Cdkn1b Clta Grp Limd2 Prelid1 Cxhxorf38 Eif3g Stmn1 Hspe1 Popdc2
Selenoh Echdc2 Bst1 Ghdc Smim26 Clcn1 Pip5k1c

Down-regulated or lower (318):
Csde1, Clk3, Col1a1, Gypc, Tmpo, Supt16h, Ppp1r18, Rac1, Dstn, Kat2b, Abcb6, Ccdc47, Gata1, Cenpt, Degs1, Tmed7, Map4k2, Rbm39, Lig1, Canx, Abcb10, Rgs19, Ndel1, Idh3g, Rpl12,
Pan3, Ube2b, Numa1, Rps6, Vps25, Pnp, Mmp14, Phospho1, Tmed2, Khk, Wbp2, Ccna2, Btg2, Acp5, Pole4, Lcn2, Wdr45, Hmgb2, Trak2, Lyz2, Rasa3, Tyrobp, Tmem14c, Rps15, Usp7,
Alas2, Ttyh3, Hrg, Cdc50a, Cyb5a, Rnf139, Derl1, Smarcc1, Babam2, Asns, Pcna, Bcas2, Cited4, Mat2b, Gtf2b, Rnf10, Nedd8, Rack1, Gclm, Manf, Tmed10, Ubqln1, Sod2, Prkag1, Rhog,
Plcl2, Tln1, Actl6a, Hopx, Slc16a1, Hnrnpf, Hemgn, Ccnl1, Ubqln4, Naxe, Fam174a, Minpp1, Fbxl5, Stk10, Als2cl, Tmem50a, Mpst, Atp5pb, Ap2m1, Cpeb4, Cd36, Vom2r40, Slpi, Sltm, Osbpl9,
Fcnb, Lbr, RGD1564906, Acadvl, Anp32e, Usp38, Furin, Tpm4, Zfp36l2, Ppp1r9b, Lzts2, H1f0, Prc1, Rpl39, Kel, Bnip3l, Prph, Myh9, Wdr20, Uso1, Cnppd1, Notch2, Tcp1, Tmcc2, Rnpep,
Atp6ap2, Cdk1, Lamtor1, Npc2, Cnp, Kif18b, Sec22b, Taldo1, Acsl4, Creg1, Rheb, Urah, Tmem86a, Itm2c, Atosb, Tspan8, Dhrs1, Cd48, Fgl2, Nudt4, Ap1s2, Mrpl18, P4hb, Mrfap1, Ldha,
Tnrc6b, Rab27a, Selenop, Fn3k, Ywhah, Lars1, Cdr2, Ucp2, Lsp1, Fnbp4, Slc66a2, Maf1, Hp, Ppm1b, Snx3, Calm2, Sptbn1, Capg, Polr2f, Apeh, Ostf1, Hck, Mknk1, Cyb561a3, Rraga,
Usp33, Chst12, Cdc42, LOC100912041, Cd44, Urod, Igfbp5, Rab11b, Dynll1, Gstp1, Prcc, S100a4, Anxa1, Hipk1, Rmnd5a, Vdac2, Ctss, Rpl29, RGD1561181, Tor1b, Dlgap5, Prdx2, Guk1, Mxd3, Sirt7,
Ip6k1, Arhgap45, Jtb, LOC685548, Spats2, Mtarc2, Tyms, Dhrs11, Gadd45a, Gclc, Ppp1cb, Rb1, Ctbp1, Bsdc1, Rfc1, Plac8, Fam89b, Gtpbp2, Ppp1cc, Csrp1, Mybl2, Ifrd2, Ypel4, Sert1, Flna,
Acta2, Hprt1, Srgn, Gdi2, Pnrc1, Bsg, Nploc4, Xpo7, Dusp14, Alad, Isca1, Ccni, Tmbim6, Gusb, Dek, Cdc25b, Cmpk2, Rpl10a, Folr1, Arf5, Stradb, Atp1b3, Ceacam1, Puf60, Eif5,
Med25, C5ar1, Wipf1, Carhsp1, Trir, Cltc, Tmem176a, Sdcbp, Baz1b, Pnrc2, Usp32, Cdkn2c, LOC120102456, Sparc, Kntc1, Sesn1, Ccr5, Rpl6, Tubb4b, Kcnn4, Unc119, C17h6orf62-ps1, Atp5mc2, Tfrc, Psme4,
Pgam1, Usp3, Il16, Pttg1ip, Cdca8, Tuba1b, Tpt1, Nudt21, Serp1, Hnrnpa1, Macroh2a1, Srd5a3, Lpcat1, Clk4, Tubb5, Orm1, Ppp2r1b, Prg2, Tprg1l, Rpl10, Ccs, Arl4a, Rbm8a, Lypla2, Cd53,
Fem1b, Fech, Rps3a, Mkrn1, LOC366772, Bri3, Vim, Cbln2, Alox5ap, Dennd5a, Kifc1, Arhgdib, Srsf11, Cept1, Gpx3, Nedd4, Cd63, Coa5
